ZNF3
Homo sapiens, Harmonizome dataset CM4AI KOLF21J CRISPRi Gene Perturbation Atlas

zinc finger protein 3.  (NCBI Entrez Gene Database, 7551)

Set type: gene perturbation
Association: gene-gene perturbation associations by differential expression of gene A following perturbation of gene B
Measurement: gene expression by RNA-seq

Increased expression (269):
SIGLECL1, TM4SF20, PDZD9, SKOR2, CCL5, GJB5, GJB2, MUC5B, SIGLEC1, SIGLEC7, SIGLEC9, GABRA4, CASP4, PNMA5, SCN2B, SLC46A3, CELF3, CELF6, PLIN1, PLIN4, TNFRSF6B, NXPH3, PDIA2, CELA3A, NDST4,
SSTR5, CIITA, SLC39A5, CPLX4, ITGB1BP1, RSPH1, OR4D9, CAND2, UTP6, HES2, GAD2, ERAP2, ST8SIA4, MICA, MYO1G, MPL, RFPL2, UBE2U, LCN15, UBA7, KCNE2, CRH, CPB2, S100A2, OR5V1,
MUC22, TREML1, EBI3, CSRP3, SPMAP1, CES4A, KY, MCHR1, AVPR1B, TRIM31, ASB4, FOXC1, C10orf53, TSPAN8, GPR37L1, LY6K, TENT5A, TOMT, CIROZ, CIMIP7, CIMAP1B, ZNF593OS, CTXND1, SMIM35, SMIM31,
GLYATL1B, GARIN5B, TRARG1, NSG2, FAM228B, GATA6, IL16, PCDHB10, IFIT2, KLHL33, PCDHA7, ATP13A4, ISM2, ACTRT1, TBX20, SYCP2, HABP2, FOXL1, VIT, LIX1, BARX2, GLIPR1L2, MYOC, ARHGEF38, SCIMP,
PGC, GZMM, RPL15, NPIPB9, ULBP3, MEOX1, ZACN, NUTM2A, C18orf63, CEBPE, CDC20B, CYSLTR1, GRTP1, GPR12, EHF, AQP8, CXCR5, ANKRD63, CLIC5, TMEM132D, C9orf50, ACSM5, SLFN12L, PRSS55, IL12A,
ERMN, BMX, ZNF366, ENDOU, CCL25, DGCR6, CDHR5, TRIM7, OR13G1, SERPINB7, ADCY4, OTP, SFTA2, SYT5, MTCH1, RIIAD1, LY6G6C, HIGD2B, SLC6A20, GOLGA6A, ARMCX5-GPRASP2, CLEC18C, C20orf144, SPATA9, SAMD7,
SAMD5, TBX1, TG, ANKRD55, CRTAM, CHRM1, TMEM156, CLCA1, LAMP5, ZBED6, KCNK15, KCTD4, TSKS, GREM1, MMRN1, BIN2, SLX1B, LOXL4, IFNE, TMPRSS12, FOXP3, GPR171, LRRC74A, ZNF648, ZNF404,
NPAS4, ZNF534, ZNF396, RIMBP2, R3HDML, CHRDL2, UCHL1, EPCAM, RAI14, TMSB15C, TLE2, SLC68A1, PHB2, NAT1, RAB25, CCDC197, ATP1B2, KCNH6, VMP1, ASB8, CETN3, XRCC5, LYG1, TUBB, MED21,
CDK4, ZNF564, RBM44, CENPL, STK38, KANK4, NME2, PSMG4, LASP1NB, RPS27A, TMEM144, BSG, EMC2, TMOD3, ARHGAP17, KIF1A, RPL13A, ZNF22, TRAPPC10, ARHGAP42, PGAP3, RNF8, TMEM222, PCDH9, PPIL1,
EME2, TCEAL4, CDADC1, SDK2, RBM14, SEC22B, EXOC5, SMYD4, CENPM, RPL8, NUBPL, RPS10, CCNJ, FSTL5, KLHDC4, MTFR2, ATXN7L3B, EIPR1, ZW10, SLC16A1, DAD1, PCGF2, STEAP1B, TRIM56, RIT2,
RPS18, PKM, ARAP2, CBLN1, MYPOP, CMAS, RABGGTA, TP53RK, IFT70B, CREB5, TNFRSF13C, C2orf42, CD59, CPVL, NCR1, GABRB3, IPO13, ANLN, VAPB

Decreased expression (119):
- BTG2 (BTG anti-proliferation factor 2)
- ACAD8 (acyl-CoA dehydrogenase family member 8)
- NKD2 (NKD inhibitor of Wnt signaling pathway 2)
- C11orf52 (chromosome 11 open reading frame 52)
- ZNF501 (zinc finger protein 501)
- TRIM17 (tripartite motif containing 17)
- RELT (RELT TNF receptor)
- MANEAL (mannosidase endo-alpha like)
- CEL (carboxyl ester lipase)
- MEOX2 (mesenchyme homeobox 2)
- SCML1 (Scm polycomb group protein like 1)
- DNAH10 (dynein axonemal heavy chain 10)
- SEMA6B (semaphorin 6B)
- MRPL3 (mitochondrial ribosomal protein L3)
- LRP11 (LDL receptor related protein 11)
- CMKLR1 (chemerin chemokine-like receptor 1)
- MOB3C (MOB kinase activator 3C)
- SCRG1 (stimulator of chondrogenesis 1)
- LPO (lactoperoxidase)
- TICAM1 (TIR domain containing adaptor molecule 1)
- KIF12 (kinesin family member 12)
- ZMYND10 (zinc finger MYND-type containing 10)
- C5orf47 (chromosome 5 open reading frame 47)
- C17orf114 (chromosome 17 open reading frame 114)
- LRRC56 (leucine rich repeat containing 56)
- SYCP3 (synaptonemal complex protein 3)
- IQCJ (IQ motif containing J)
- TRIM72 (tripartite motif containing 72)
- SPNS2 (SPNS lysolipid transporter 2, sphingosine-1-phosphate)
- NTRK1 (neurotrophic receptor tyrosine kinase 1)
- PDYN (prodynorphin)
- YY2 (YY2 transcription factor)
- PARP3 (poly(ADP-ribose) polymerase family member 3)
- OVGP1 (oviductal glycoprotein 1)
- RIPPLY2 (ripply transcriptional repressor 2)
- SLC9A2 (solute carrier family 9 member A2)
- P2RX7 (purinergic receptor P2X 7)
- RGS8 (regulator of G protein signaling 8)
- HCLS1 (hematopoietic cell-specific Lyn substrate 1)
- OPTC (opticin)
- CSDC2 (cold shock domain containing C2)
- UBE2L5 (ubiquitin conjugating enzyme E2 L5)
- PCDHA11 (protocadherin alpha 11)
- OXT (oxytocin/neurophysin I prepropeptide)
- CCDC194 (coiled-coil domain containing 194)
- IDI2 (isopentenyl-diphosphate delta isomerase 2)
- LHX2 (LIM homeobox 2)
- GABRR1 (gamma-aminobutyric acid type A receptor subunit rho1)
- PEBP4 (phosphatidylethanolamine binding protein 4)
- ADRA2A (adrenoceptor alpha 2A)
- NGB (neuroglobin)
- CCN3 (cellular communication network factor 3)
- VEGFD (vascular endothelial growth factor D)
- SPACA9 (sperm acrosome associated 9)
- ARHGAP44 (Rho GTPase activating protein 44)
- CABLES2 (Cdk5 and Abl enzyme substrate 2)
- RUMY2 (RUMY family member 2)
- BATF3 (basic leucine zipper ATF-like transcription factor 3)
- INPP4B (inositol polyphosphate-4-phosphatase type II B)
- ARHGEF16 (Rho guanine nucleotide exchange factor 16)
- RBP1 (retinol binding protein 1)
- PFKL (phosphofructokinase, liver type)
- ATP6V0B (ATPase H+ transporting V0 subunit b)
- GPR135 (G protein-coupled receptor 135)
- ANP32B (acidic nuclear phosphoprotein 32 family member B)
- SORCS3 (sortilin related VPS10 domain containing receptor 3)
- MORC2 (MORC family CW-type zinc finger 2)
- FGF20 (fibroblast growth factor 20)
- EAF2 (ELL associated factor 2)
- NUDT1 (nudix hydrolase 1)
- FAM81A (family with sequence similarity 81 member A)
- MCM9 (minichromosome maintenance 9 homologous recombination repair factor)
- FRS2 (fibroblast growth factor receptor substrate 2)
- CXADR (CXADR cell adhesion molecule)
- WSB1 (WD repeat and SOCS box containing 1)
- DPF1 (double PHD fingers 1)
- TJAP1 (tight junction associated protein 1)
- OPN3 (opsin 3)
- TGFA (transforming growth factor alpha)
- PLXDC1 (plexin domain containing 1)
- ELAVL3 (ELAV like RNA binding protein 3)
- RASSF6 (Ras association domain family member 6)
- PKD1L1 (polycystin 1 like 1, transient receptor potential channel interacting)
- B3GNT4 (UDP-GlcNAc:betaGal beta-1,3-N-acetylglucosaminyltransferase 4)
- BTN2A1 (butyrophilin subfamily 2 member A1)
- LETM1 (leucine zipper and EF-hand containing transmembrane protein 1)
- TTC6 (tetratricopeptide repeat domain 6)
- PRKCD (protein kinase C delta)
- EPHB4 (EPH receptor B4)
- ZYG11B (zyg-11 family member B, cell cycle regulator)
- THUMPD2 (THUMP domain 2 tRNA and snRNA guanosine methyltransferase)
- RING1 (ring finger protein 1)
- CDH15 (cadherin 15)
- TAF6L (TATA-box binding protein associated factor 6 like)
- TACO1 (translational activator of cytochrome c oxidase I)
- POLA2 (DNA polymerase alpha 2, accessory subunit)
- PTEN (phosphatase and tensin homolog)
- HAPLN1 (hyaluronan and proteoglycan link protein 1)
- ZBBX (zinc finger B-box domain containing)
- RIPOR2 (RHO family interacting cell polarization regulator 2)
- DYNLT5 (dynein light chain Tctex-type family member 5)
- DPPA4 (developmental pluripotency associated 4)
- ZNF107 (zinc finger protein 107)
- CLPX (caseinolytic mitochondrial matrix peptidase chaperone subunit X)
- PRKRA (protein activator of interferon induced protein kinase EIF2AK2)
- CDK3 (cyclin dependent kinase 3)
- BRD9 (bromodomain containing 9)
- SWAP70 (switching B cell complex subunit SWAP70)
- HRC (histidine rich calcium binding protein)
- PCP4L1 (Purkinje cell protein 4 like 1)
- RASGEF1C (RasGEF domain family member 1C)
- ITIH5 (inter-alpha-trypsin inhibitor heavy chain 5)
- PLEKHO1 (pleckstrin homology domain containing O1)
- RCHY1 (ring finger and CHY zinc finger domain containing 1)
- ATP5MK (ATP synthase membrane subunit k)
- RCOR2 (REST corepressor 2)
- CORO1B (coronin 1B)
- DAP (death associated protein)
- STARD7 (StAR related lipid transfer domain containing 7)
